Organism: Homo sapiens
Source: CM4AI KOLF21J CRISPRi Gene Perturbation Atlas, Harmonizome

Up-regulated genes (280):
FADS6 CFAP206 COLEC10 SLC6A13 CCDC83 RAD9B NEURL3 C17orf114 ZMYND12 CD27 ZNF492 SLA2 PCDHA7 NVL PDCD1LG2 JSRP1 AIPL1 EIF2S3B KCNC2 FCRLB TERB1 NAGPA HBZ TIA1 PYGM
SELL HEATR5B KLF1 H3C13 FCHO2 LRRC63 SIX3 LOC124906010 RGS8 MMP15 ZNF98 CIMAP1D AMN TCEAL2 BLACAT1 RAB6A GALNTL5 CYP2C19 ASIC4 SPNS2 MYH8 ITIH6 MTTP OR56A4 CIITA
ROM1 SLC52A1 NIP7 FBF1 GLI4 FAM131B TPO FOXS1 TMEM86B DEPDC7 GAB3 FAM240A PLAAT2 GPR12 CLCNKB SPATA31H1 CA4 TICAM1 ALX3 TP53INP2 GUCY2F OOSP1 LGALS14 OR52A5 PDCL2
NELL1 FUOM MUCL3 DIPK1B LRRIQ4 PAEP WNT9B SLC25A34 GATA6 SLC5A5 ABCC11 EML1 DNAJC25 METTL17 PSME3 SPACA5 FGF9 SEMA3F DHX9 ISL1 RIBC1 HNRNPA2B1 ODF1 RUNDC3B PAQR6
ERVFRD-1 SHISA9 TMEM179 TCP11L1 EBF4 AVP BOLA2 ZNF491 SOFU1 KCNJ8 GPR6 KLLN GPR83 SPINK2 SLC30A6 DUSP5 ECI2 CANT1 MC1R MARCOL DUOX2 TDRD12 ARHGDIB SIX1 SPRR2F
IRX3 PGM5 KDM6B FAM3D BCAT2 GDNF INTU KCNF1 CDSN NDFIP1 CDH15 ANPEP FMO2 TACC3 PRR4 C6orf58 ARSA ANKS4B TAS2R19 KLHL6 TMEM184A C20orf144 SLC30A7 GAS2L2 ITGB5
CASP4 TF PATL2 VTN IL24 LTC4S LRRK2 NR4A2 LCNL1 NHLRC1 ADAM18 TDRD1 RASSF9 GLT6D1 GNGT2 SLTM IL12A ANKRD54 THRAP3 POLR1G DAO EZH2 PATE2 HBA1 STX1A
TAS1R2 IL36R GABRA1 ENPP6 CA6 KCNN4 GOLGA8K APOA1 GCGR F2RL3 MCPH1 ACSBG2 NOTCH2NLR EPHX4 RORC PTGDR2 PANK1 CORO1B SLC25A45 PADI1 CFAP45 FANCL RS1 PROC BACH2
RUFY4 XAF1 LRRC52 NLRC3 USP26 LRRD1 IHO1 CLEC4A RTL5 ETFBKMT MAFA AMBP APC TPH2 DNAJB13 BAALC SGCG PCP4L1 RHCG PCDHB10 ADRA1D AQP6 STMN1 EFCAB12 DNAAF1
H3C14 TMPRSS12 ALPK2 ANKRD37 ASCL3 SLC8A2 BDKRB1 CRH CDR2L TMEM132E C6orf141 PRB4 ITFG2 TAS2R13 ZC3H11B UCP3 MEIOSIN SNIP1 PLEKHA6 MANSC4 CYP2E1 TBC1D3L CCDC178 BTN1A1 SPINT3
ASB15 SPSB4 MS4A4E CDK20 SLC28A2 GNAT3 RASL10A PXT1 CFHR3 CNBD2 ADAT3 ZNF547 HCRTR2 MGARP TM4SF20 NHLH1 ITGAL CRYGB IFT52 MFF PVRIG PCDHGA12 SDR42E2 SLC39A4 GPX5
C1orf146 NPIPB8 SPATA32 ARHGAP8 TMPRSS7

Silenced gene: INSIG1
